Stella Excessive Novo Oogenesis GSE78149 8
Mus musculus, Enrichr library RNAseq Automatic GEO Signatures Mouse

Study: GSE78149
Set type: genes differentially expressed between conditions of a GEO RNA-seq study

Up-regulated or higher (250):
Slc16a6, Gm11839, Gm12620, HIST1H2AP, Cyp2c23, Gm9131, Gm29013, Eva1a, Rab39a, Gm12622, 4930578G10Rik, Rps18-ps6, Parp10, Rpl36-ps8, Gm13360, Gpr161, Slc25a20, Tex101, L1td1, Agmat, GM21293, Slc34a2, Gm12895, Slc19a3, Gm8730,
Slc22a20, Spz1, Obox3-ps5, AA543401, Mfap5, Hsd17b14, Zfp599, GM21915, Pramel7, Atcay, Spesp1, 2610318N02Rik, Cdc5lrt7, Cd63, Gm13394, Mt1, Tdpoz1, Fthl17d, Klhl11, Mad2l1bp, Chka, Sardh, Gm12896, GM17420, Slc27a5,
GM10721, Gm8116, Gm12616, AC133103.5, Papolb, Eif1ad7, Pdxk, Gm28645, A430060F13Rik, Dkkl1, Amhr2, Or1e1c, Ccnjl, Ppp1r2-ps7, Pabpn1, mt-Nd4l, mt-Atp8, Alyreffm16, Dock10, Tmem72, Crxos, Ankra2, Zfp352, Gm5117, Rbm8a2,
Bcl2l14, Gm16345, Romo1, Gm42533, Gm5852, Nme2, B020004C17Rik, Prame62, Dusp6, Gm21542, Nefl, Gm16478, Eif1ad13, Entpd7, GM17374, Gm21037, Stac2, Trim43a, RP23-402O17.1, Cwc22rt7, Prkcq, P4ha2, Gm12624, Gm12627, Ifi35,
Hesx1, Gm12612, Bag3, Exoc3l2, Gm12614, Il6ra, Flvcr2, Zfp353-ps, Cwc22rt2, Gm5542, Shisal2a, Gm11544, Cwc22rt6, Fblim1, Mpl, P2rx7, Fthl17c, Klhl31, Fcgr3, Gm7104, Gm6882, Spopfm2, Gm9, Snhg16, Cwc22rt1,
Aqp11, Sptbn2, Cox8a, Tnfaip8l2, Polr2f, Alppl2, Gm5612, Pramel39-ps, Rbpj-ps3, Gm5335, H2-Q6, Cst7, Gm11546, Alyreffm15, Eif1ad16, Tnfrsf13b, Apom, Omt2a, Myo1f, Pygm, Gm4799, Cwc22rt5, Cux2, GM21731, Gm12621,
Btbd18, Pramel3a, Tacr3, Gm13498, Gm12617, Mt2, Sez6l, mt-Nd3, Ppp1r14b, 4930579F01Rik, Prps1, Tdpoz3, Smim11, Igf2bp1, Zbtb8a, Gm12613, Gm4850, Obox6, AA623943, Rpl3-ps1, Dusp26, Mast1, GM10720, mt-Nd2, Tcstv5a,
Gm12619, Msantd5f7, Cxcl11, Tdpoz9, Gm5435, Alyreffm17, Gm28438, GM15662, Gm12625, Tcstv6a, Ajap1, AF067063, Rpl3l, Tmem92, Scd1, Gm5543, Hba-a1, Cst6, Il25, Obox3, Dbndd2, Bcl7c, Gm4810, Rln1, Plaat3,
Lta, Pim1, Pramel3c, Tle3, Icam1, Tdpoz8, Npc1l1, Gm4204, Gm8752, Calcoco2, Hcrt, Chrna10, Gm15455, GM10718, Rpp25, Tmem150c, Tchh, Hexb, Zfp30, Ctsc, Gm44487, Spdye4b, Gm6189, Guca1a, Rinl,
Cdc5lrt10, Pramel43, Mtrnr2l7, Gm9531, Ficd, Gm11517, Hba-a2, Trabd2b, Alyreffm4, Cdsn, Gm13040, Gm12626, Adcy2, Grip2, Bhlhe41, Elovl6, Gm5541, Gal, Prr23a1, Gm4971, Hes1, Omt2b, Cwc22rt4, Dppa3, RP23-323L3.7

Down-regulated or lower (250):
Mrps31, Psmc4, Rps6-ps4, Elobl, Txndc9, Slc35b3, H1f8, Oas1h, Gm21244, Pdzk1, Gtsf1, Rpl17-ps10, Miox, Dera, Gm44973, Gm10146, Sgf29, Pdcl3, Fstl1, Rpl10-ps1, Atp6-ps, Mrps22, Skp1, Tspan3, Atp6v1e1,
Exosc4, Crbn, Kdm5d, Kif4, Tgfa, Dppa5a, Gm14388, Polr1has, Ergic3, Tmem50a, Smc4, Gm8741, Srp54a, Gm2810, Npm2, Psmb7, Smarce1-ps1, Fbxw20, Gm15500, Cisd1, Gm10359, Ncapg, Eif3e, Gm4374, Fbxw26,
Otub1, Rpl37rt, Ccno, Ndufa9, Copb2, Oas1e, Gm8797, Gm9385, Atp2c2, Cox16, Pfdn1, Atp5mf, Kdg4, Gdpd1, Tle6, Rpl10a-ps1, Pam16l, Lancl1, Nlrp5, Mapk1ip1, Mocos, Mos, Ninj2, Mrpl55, Hsph1, Zp1,
Eif1ax, BC022960, Gja4, Ftdc1, Arl2, Ogfod3, Gm10288, Gm13461, Aig1, Acp1, Gtf2h2, Lamp1, Ldhb, Mrgbp, Gm10705, Pgk1-rs7, Cops5, Ssb, Timm17a, Arpc1b, Fbxw24, Ndufa5, Rsph3b, Tubb4b, Tex30,
Cpeb1, Pabpn1l, Elp6, Psma6, Cox7c, H2bc4, Ftdc2, Fbxw15, Pdcd5-ps, AC125149.2, Eif3m, Gm13237, Mtx2, Rnaset2b, Rhbg, Sdhd, Pdcd5, Eif3g, Dnmt1, Ints12, Psmb2, Proc, Smim1, Marchf7, Cops3,
Tubb6, Cox4i1, Gm14443, Plat, Psmb1, Psma7, Or1ab2, Tuba1b, Med8, Stx18, Cpsf4l, Mcoln1, Cryl1, Emg1, Ccl27a, Rdx, Dnttip2, Zp2, Gm12168, Khdc3, Dusp12, Gm20657, Saysd1, Zar1, Gstt2,
Mageh1, Ubb-ps, Glmn, Rpl36a-ps2, Uros, Kat8, Mbl2, Gm12671, Spc24, 4930562C15Rik, Rps4x, Acer3, Ndufb4c, Ppp2r5a, Cct5, Dmap1, Utp4, Bud31, Glrx, Gm9794, Tcn2, Akr1a1, Gm9790, Gm6264, Mrpl58,
Atp5f1e, Atp5pd, Rpl15-ps3, Uqcrc2, Mecr, Serpine2, Cenpm, Prom1, Mrpl35, Uchl5, Zp3, Cox7a2l, Gsta2, Gm10039, Padi6, Zkscan3, Gdf9, Tdrd1, Gm13167, Rpl7a, Tmem245, Nlrp4b, Nobox, Rpl35rt, Psmb6,
Cage1, Pak2, Dipk1b, Rps13-ps2, Nlrp14, Eef1a1, Ndufs7, Nkd1, Atp4a, Gm6863, Tacc3, Actg2, Ndufs5, Noto, Stx5a, Oas1c, Tdrd5, Ooep, Cst3, Hint1, Ndufa11b, Igbp1, Gm4459, Gm15452, Setd4,
Hsp90aa1, Mterf4, Bloc1s1, Gm1866, Ormdl1, H2ac19, Tuba1c, Gm13835, Med17, Sil1, Cirbp, Ndufc2, Gm5776, Erhrt-ps, Timm9, Patl2, Mrps18a, Gm15542, Spata24, Gm12918, Rbx1-ps, Atp5po, Cops6, Astl
